Gene set: BADGE
Species: Homo sapiens
Database: Enrichr library LINCS L1000 Chem Pert Consensus Sigs
Set type: genes differentially expressed after treatment with a drug or compound
Resource: https://maayanlab.cloud/sigcom-lincs/#/Download

Up-regulated or higher (245):
ABCB6, ABCC1, ABCC2, ABCC4, ABHD3, ABHD4, ABLIM3, ACOT7, ADCY7, AHSA1, AKR1B1, AKR1B10, AKR1C1, AKR1C2, AKR1C3, ALDH1A1, ALDH3A1, ALDH3A2, ANK2, ANK3, ANPEP, APOBEC3A, APOBEC3B, ARHGEF2, ARNT2,
ASAH1, ASAP2, ASF1A, ASNS, ASPA, ATP1A2, ATP2B1, ATP2C1, ATP6V0E2, ATP6V1B2, ATP6V1C1, AZU1, BAG3, BAMBI, BEX1, BHMT2, C1S, CA2, CACYBP, CASP4, CBR1, CBR3, CCL5, CCR1, CCT4,
CCT5, CEACAM6, CHAC1, CHORDC1, CLEC2B, COCH, COMT, COXFA4L2, CRCT1, CRISP3, CSTA, CX3CR1, CYP1B1, DCLK1, DDIT3, DKK1, DNAJA1, DNAJB1, DSG3, DYNC1I1, EIF5, ELANE, EMX2, ENPEP, EPCAM,
EPHX1, EPHX3, F13A1, FBXL14, FGF13, FGL2, FKBP4, FOSL1, FOXD1, FZD10, G6PD, GABPB1, GABRP, GALNT12, GALNT14, GCH1, GCLC, GCLM, GGH, GHITM, GIMAP4, GIMAP6, GRB10, GSAP, GSR,
GSTA1, GZMA, HMOX1, HPSE, HSP90AA1, HSPA1A, HSPA6, HSPA8, HSPB8, HSPH1, IDH1, IL13RA2, IMPA2, INHBE, ISG20, ITGBL1, JPT2, KCNG1, KCNJ2, KDM5D, KEAP1, KMO, KRT15, KRT5, KRT6A,
KYNU, LGALS2, LMO4, LRP12, MAFB, MALL, MAPK1IP1L, ME1, MED21, MELK, METTL9, MGAM, MLLT11, MSRB1, MT1M, MYC, MYO10, NCK2, NDP, NETO2, NFASC, NID1, NIT1, NIT2, NMRK1,
NOTCH3, NPL, NQO1, NTRK2, NUMB, ODC1, OPN3, P2RY14, P3H2, PAFAH1B1, PCLAF, PCOLCE2, PDCD10, PFN2, PGD, PIR, PKP1, PLA1A, PLAA, PLCB1, PLEKHA5, PLK2, PPP1R3C, PRAME, PRDX1,
PRKACB, PRKAR2B, PROM1, PRTN3, PSMA1, PSMA3, PSMB5, PSMD11, PSPH, PTGES3, PTPRN2, RALB, RIDA, RIT1, RPS4Y1, RRM2, RSU1, RTN1, RXRA, S100A12, S100A7, S100A8, S100A9, S100P, SCG5,
SEL1L3, SERPINA1, SERPINB2, SERPINB3, SERPINB4, SLC15A2, SLC16A4, SLC4A4, SLC7A1, SLC7A11, SLC7A7, SLCO4C1, SNX10, SPART, SPRR3, SPTLC2, SQSTM1, STC2, STEAP1, STX3, TALDO1, TBX2, TFEC, THBD, TKT,
TMEM14A, TMEM268, TMPRSS11E, TNFAIP6, TRIB3, TRIM16, TSC22D3, TSPAN7, TXN, TXNRD1, UCHL1, UGDH, UPP1, UXS1, VLDLR, WSB2, YBX3, YWHAQ, ZMIZ1, ZWINT

Down-regulated or lower (246):
ACBD3, ACSF2, ADGRE5, AGBL5, AKAP12, ALCAM, ANGPTL2, ANKRD28, ANOS1, APOLD1, AREG, ARHGAP29, ARHGDIA, ARID5B, ARL6IP4, ARMCX2, ASS1, ATP5F1D, AXL, B4GALT2, BACH2, BAG1, BBOF1, BBX, BCL3,
BNIP3L, BTG2, CAPG, CBLB, CCDC85B, CCND3, CD74, CEBPD, CFTR, CHD1, CHIT1, CHPF, CIB1, CIRBP, CKB, CLDN3, CLINT1, CLTB, CNN2, COL11A1, COL5A1, CPSF4, CRIP1, CTSD, CTTN,
CUTA, CXADR, CYBA, DAP, DDAH2, DEPTOR, DHCR7, DMBT1, DPYSL3, DUOX2, ECE1, EEF1D, EFEMP2, EFNA1, EGR1, EHD2, EHMT2, EIF5A, ELAVL1, EMP3, FADS3, FAM114A1, FASN, FCGBP, FERMT2,
FILIP1L, FIS1, FLRT3, FOS, FOSB, FUCA1, GAA, GADD45B, GAS1, GAS6, GATA6, GNB2, GNL2, GPX4, HEATR1, HLA-B, HMG20B, HSD17B8, ICAM3, ID2, IER2, IER3, IFI6, IFIT1, IFITM1,
IFITM2, IFITM3, IGF1, IGF1R, IGFBP4, IGFBP5, IL6ST, IRF7, IRS1, IRS2, ISG15, ITGA3, ITGAV, ITGB4, JUNB, JUND, KCNQ1, KDELR1, KDELR3, KLF5, KLF9, KLHDC3, KRT10, KRT23, LAMP5,
LAPTM5, LDHB, LEFTY1, LGALS1, LGALS4, LIMA1, LMNA, LMO3, LPL, LRRN3, LSM7, LTBP3, LUM, MAFF, MAP2K2, MAPKAPK2, METRN, MFAP2, MMD, MMP12, MRC2, MT1E, MX1, MX2, MYBL1,
MYH10, NECTIN2, NEDD9, NFATC4, NFIL3, NLRP2, NNMT, NR2F6, NR4A2, NR4A3, NT5E, OLFM4, P4HB, PALLD, PBX1, PDLIM3, PEG10, PER1, PHF1, PIM1, PIN1, PIP, PLAAT3, PNMA8A, PORCN,
PPP1R13L, PRAF2, PRDX2, PRKACA, PRKCSH, PRRC2A, PRRG1, PTGS2, PXDC1, R3HDM4, RABAC1, RARRES2, RBM8A, RFNG, RGS2, RRBP1, SCGB2A2, SCUBE2, SDC4, SEMA5A, SERPINA5, SGCE, SGK1, SIK1, SLC12A2,
SLC26A2, SLC43A3, SMAD3, SNCAIP, SORBS3, SOX4, SPRY2, SRF, ST6GAL1, ST6GALNAC5, SYBU, TAGLN2, TAPBP, TCIM, TECR, TFF1, TFRC, TGFB1I1, TGFBR2, TGM2, THBS2, TIPARP, TLE5, TM7SF2, TMEM243,
TMEM259, TMEM45A, TNC, TPM2, TRAF4, TRIM29, TXNIP, UCP2, VEGFB, VPS28, WDR46, WEE1, YIF1A, ZC3H12A, ZFHX4, ZFP36L2, ZNF331, ZNF428, ZNF451, ZNF580, ZYX
